Set: Gemfibrozil_NCI-H1792
Species: Homo sapiens
Database: Harmonizome dataset Tahoe Therapeutics Tahoe 100M Perturbation Atlas
Description: Gemfibrozil perturbation in NCI-H1792 cell line (Tahoe Therapeutics)
Set type: drug perturbation
Association: gene-drug perturbation associations by differential expression of gene following drug perturbation
Measurement: gene expression by RNA-seq

Increased expression (100):
GRB10, ITPR1, HMGA2, ABL2, ZSWIM6, MAP4K4, SDK1, AADAC, HIVEP2, INTS6, FNDC3B, ABTB2, CAMK1D, ASPH, NTN4, PITPNC1, TRIO, EXT1, GLCCI1, ARIH1, PDLIM5, NHS, SIPA1L1, NAP1L1, PLOD2,
WLS, CD55, SLC4A7, MAGI2, NEDD4L, COL7A1, TGFB1, IFI44L, PDGFA, ATXN1, EPS8, GFPT2, CDH13, LDHA, GLS2, LHFPL2, WAC, PTK2, PMEPA1, FBXO11, MYC, NLK, HIPK2, ATP2B1, LOXL2,
APLP2, PCBP2, CD44, SIK3, UBR5, MBNL1, MACF1, PPFIBP1, CTBP2, UBE2E2, RCOR1, GNB1, HSP90AA1, SP100, MAML3, EFCAB13, SLC5A3, RABGEF1, GBE1, NDRG1, SOS1, SQSTM1, ERN1, PRKCA, MYO10,
PPP1R15A, NAV1, HNRNPC, AGAP1, WWTR1, MED13, RAB7A, GALNT18, HNRNPA2B1, LRMDA, VCL, RAB1A, JARID2, ZEB1, UBC, PIAS2, FOSB, ITGA2, ANKRD28, ASCC3, PEAK1, VEGFA, ALCAM, KCNMA1, NPTN

Decreased expression (100):
NAMPT, TMSB10, MT2A, HIF1A, OSMR, GAPDH, GOLGA4, RBMS3, ZMYND8, NPC1, VIM, RPS19, RAB27B, PDE4D, IGFBP3, EIF1, GCC2, CSGALNACT1, CDCP1, RPL35A, MINDY2, AKAP9, RPS6, RPL36, ZEB2,
BASP1, LRRC49, MYO9A, ETV6, BMAL2, MAP3K5, RNF149, ZBTB20, RPLP1, MON2, RPL34, PTGS2, USP34, ADAM28, SRGAP1, YEATS2, MBD5, SPRED2, FBXL13, DPYSL3, PTPRR, RPS13, SLC38A1, RPLP2, RPL32,
DHX57, SERPINE1, KPNB1, RPS21, KCNQ5, CANX, COXFA4L3, EGFR, LMAN1, COL12A1, KLF7, RTN4, HDLBP, CFDP1, PID1, AP3B1, LRRC8C, BABAM2, ANAPC5, GPAT3, PTGIS, ZC3H12C, LRRFIP1, NKTR, RALA,
RPL23, FRMD4A, AAK1, ATXN10, PRRC2C, UBXN4, YME1L1, RNF24, NRP1, RPS29, ANKIB1, BRAF, FNBP4, EEA1, CXCL8, RPL12, ELP2, SBF2, PTMA, ESCO1, ABCA6, NLRP1, ZFR, DENND4A, CAB39
